# Cell-essential genes in HT-1080

Organism: Homo sapiens
Source: BioGRID ORCS
Library: Avana (CRISPRn, knockout, Cas9)
Format: Pool, negative selection
Genes scored: 17670
Analysis: CERES
Hit criterion: Score.2 (FDR) < 0.05
Study: Meyers RM (2017), PMID 29083409

To identify gene hits at an FDR < 0.05, ORCS estimated FDRs for the CERES Avana dataset using customized gold-standard positive and negative sets of genes. The custom positive set included genes essential in at least 90% of cell lines in both the CERES Avana dataset (PMID:29083409) and the 10 lines included in Bertomeu et al. (PMID:29038160). The custom negative set included genes essential in zero cell lines from one of the two datasets and in <=10% of the other dataset.

Hits (1960):
BUB3, CCT3, RPS20, POLR2L, PSMA3, PSMA6, CDC45, SARS1, GINS2, EIF2S1, PSMB3, PSMA1, KIF11, KPNB1, RAN, SNRNP200, UTP4, EEF2, AIRIM, ATP6V1B2, RPL23, CHAF1B, YARS1, ATP6V0C, YRDC,
RPL37, TXNL4A, XPO1, ETF1, RRM2, RPL4, PSMA2, WDR43, SNRPD1, TARS1, CDC123, TBC1D3C, SNRPF, RPL27, PSMB6, RPS11, CDK1, FARSB, SRSF2, SMU1, PUF60, ESPL1, DONSON, WEE1, COPB1,
POLR3A, POLR2J, LSM2, AARS1, LTO1, HNRNPK, POLR1C, PSMB5, TRMT112, SS18L2, ATP6V1F, POLR2I, DBR1, UTP15, RRM1, RNGTT, FBL, SPC24, SF3B4, PSMB4, FAU, LUC7L3, DPAGT1, TUBB, RPL18,
RPL8, RPL3, POLR2A, PSMD3, ALDOA, MTBP, ANKLE2, CDC23, TOP2A, SNRPB, HSPA9, NARS1, MED30, RPL10A, PAFAH1B1, CDC27, NEDD1, PSMD14, RUVBL1, CDK7, SF3A1, CPSF4, SBDS, RAE1, RPL9,
RNPC3, ZPR1, PRPF38A, CCT4, RPS9, TRNT1, SNRPA1, EIF3A, POLR1A, RPL7, LYRM4, RABGGTB, PCNA, DDB1, PPWD1, POLR3B, ATP1A1, SRSF3, RPL14, RPS29, POP5, INTS11, POLR3K, PRELID1, DHX8,
VPS25, NIP7, SNRPE, SNRPD2, DTYMK, ARL2, COPA, CIAO3, VCP, METTL16, KIF18A, DDX56, BIRC5, CHMP6, RPL12, ALG11, RPS16, NOP58, PRPF19, DDX47, PRPF31, MASTL, ANAPC11, XAB2, DDX49,
CSE1L, POLR2E, LRR1, NCAPG, PDRG1, RSL24D1, DNAJC17, PRPF8, GGPS1, RPL27A, ISCU, YARS2, POLD3, MAK16, UBTF, PSMG4, NEDD8, WDR74, AURKB, RFC2, TUT1, RPA1, GUK1, POLR3H, MED8,
PSMA4, PPP1R12A, DYNLRB1, WDR82, MTREX, PPP2R1A, MDN1, DHX37, CKAP5, CDCA8, DDX54, PSMD7, RBM22, RBM8A, NIFK, SYS1, RPA3, DTL, CDC16, DHDDS, PSMD4, SMC2, PSMA5, LSM8, TCP1,
QARS1, GAPDH, CARS1, CLNS1A, SFPQ, GPN1, PHF5A, PELP1, ZMAT2, RPL31, SF3B3, SDE2, TBC1D3H, ATP6V1A, SF1, RPL24, TRRAP, NFS1, CIAO1, KARS1, GPN2, GINS1, NELFB, COPG1, LSM7,
WDR18, VARS1, MMS22L, EIF5, MCM7, TSR1, NOL10, RPS17, WDR77, CNOT3, POLE2, NOP2, SUPT6H, GTPBP4, HAUS1, MIS18A, RFC3, SRSF7, RPL19, BUD31, TRAPPC3, NACA, HEATR1, SNRNP25, CENPW,
DDX55, YJU2, CLTC, NUDT21, PLK1, GEMIN5, ACTR2, PSMA7, MCM5, RCC1, SNU13, CSTF1, POLR1B, CHERP, TAF1C, RPS27A, EIF3CL, BUD23, TPX2, PRMT1, SCAP, UBL5, TIMELESS, PPP1R10, VPS33A,
ALG2, COPS5, IARS1, ACTL6A, NCAPH2, ORC6, ELP5, MTOR, DYNC1H1, RACGAP1, CENPK, RPS13, UTP20, SSU72, PFDN2, PSMD6, U2AF2, ECT2, CLP1, NCBP2, EIF3I, COPS6, EXOSC8, PCBP1, CHMP2A,
SNRNP35, SSRP1, NUP133, CCT2, SEC13, RACK1, INTS9, XRCC6, TBCB, IARS2, RPLP0, TMA16, HARS1, CHMP4B, EIF3E, HMGCS1, DUT, RPS19, ATP6V0B, URB1, PSMC5, DAD1, CENPN, ECD, RUVBL2,
SRBD1, RPAIN, ERH, CHEK1, NAA50, BUB1B, NOP56, MARS2, PFDN6, POLR2C, BMS1, AFG2B, ANAPC2, PRC1, MCM2, COPB2, NDC80, GSPT1, POLR2B, RPLP2, GTF2B, SPOUT1, WDR5, BYSL, EIF3B,
MAT2A, CDT1, DARS1, CCNA2, RPL5, SNAPC5, CHD4, VPS28, RPL38, RPS15A, RPL37A, THAP1, RABGGTA, ELP3, NCBP1, RPS8, TXN, POLE, RBM25, BRF2, POLR2G, SUPV3L1, WDR55, LONP1, MRPL21,
SAE1, ILF3, TUBG1, TOMM22, IMP4, INTS3, PCBP2, SRSF1, EIF2B3, WDHD1, PDCD2, NOC3L, TRAPPC1, NUS1, DDX18, ELL, ILF2, GNL2, PSMD11, SLC39A7, PSMD1, RPS24, EIF4A3, RPS25, RPS6,
MSTO1, SUPT5H, EIF1AD, OSGEP, HAUS5, USP5, PWP2, PSMB2, NUP85, NHLRC2, PRELID3B, RPS3, U2AF1, ELP1, ANAPC4, SRP54, HNRNPH1, NLE1, PPA1, NSF, PRPF6, TAF6, NOP16, EIF4A1, DDX10,
RRP12, RPP21, PSMC3, SEH1L, ARCN1, GTF2A2, MCM4, SEPHS2, CDC5L, RPS28, SENP6, CDC7, XRN2, SNRPG, EIF3G, MARS1, CTCF, AURKA, ZNF830, FOXD4, CPSF3, EXOSC6, SNAPC3, NCAPD3, NUP93,
PAK1IP1, NDUFS5, USP36, RPL17, TINF2, RPL11, PMF1, ELP6, SPC25, SMG1, WDR75, UBE2I, WDR3, PSMD13, SF3B1, PDCD11, MYC, EXOSC4, POLD1, TANGO6, INCENP, CRCP, CPSF1, PFDN1, PRPF4,
TAF7, IMP3, POLR2D, NOP14, WBP11, PRPF38B, NCAPG2, PRIM1, CENATAC, SF3A2, ALG1, SNAPC1, CDIPT, MVK, YKT6, VPS41, DHX33, KANSL3, RBBP6, PMPCB, BCL2L1, ARIH1, NVL, NUP205, CHMP5,
TUBGCP2, DYNC1I2, RPL35, DDX41, COPS3, RPL18A, EEF1A1, MED11, RPL32, RSL1D1, HSPA5, TIMM10, CTPS1, RAC1, BRIX1, SYF2, CDK9, PCF11, EIF4E, ZBTB11, NOC4L, RPL7A, RPS3A, CDC20, NOL6,
PIK3C3, SOD1, SAP30BP, JAZF1, TTC27, NAE1, WARS1, DSN1, RBM14, CPSF2, ESF1, SMC3, UBA3, NUP43, RNMT, SNW1, NUF2, SF3B5, CSNK2B, GINS4, HDAC3, PHB1, SNAPC2, PPAN, TNPO3,
SON, LSM6, VMA22, SLU7, PAM16, HYOU1, RPA2, WDR12, NOP10, GRWD1, SGO1, POLR3F, MTPAP, CNIH4, DPH3, GARS1, RMP64, BORA, NDUFS1, POLR2K, RPS23, SACM1L, PRMT5, TBL3, MED22,
CIAO2B, ATP2A2, SEPSECS, ISY1, EPRS1, SLC7A6OS, MRTO4, CFAP298, RFT1, RBBP5, RBBP8, ABCE1, RBMXL1, TONSL, GTF3C6, PSMD12, ZMAT5, RAD51, TSG101, RRS1, ZNHIT2, FERMT2, TRAPPC11, HNRNPC, LSM3,
PSMB7, MIS18BP1, SUPT16H, CCND1, GINS3, CDC42, CHAF1A, NUTF2, PSTK, RRN3, NOL9, FCF1, DNM2, SEC61A1, NDUFA6, AHCTF1, ATP5ME, HNRNPU, RPL13, RBM39, LSM4, RPS18, H3C15, COPZ1, UBE2M,
CWC22, CYC1, SART3, SAP18, TTK, LTV1, CDCA5, KIF23, SNRNP27, RAD21, UBR4, EFTUD2, RPL36, RBM19, OR4F4, THOC7, NAT10, MED26, ARPC4, DNAJC9, PRPF3, TERF2, CTDP1, SYMPK, COG3,
TBCC, BOP1, MCM6, EIF2B2, SCFD1, TRIAP1, PES1, NCKAP1, GPN3, EMC7, PSMG3, KTI12, MED17, NUP214, ATP5F1B, CCNH, FNTB, PPP4C, TARS2, PABPN1, CHMP3, ACTB, MRPL15, MMS19, CCT8,
NAPA, RPS14, MBTPS1, KRR1, NRAS, NPLOC4, MRPL57, CDC73, PWP1, INTS4, UQCRC2, NMD3, DHX15, NDOR1, CIAPIN1, ARHGAP1, DMAP1, TUBGCP4, CCT5, NCAPH, OIP5, CDC6, RPAP1, DCTN6, RBM28,
DDX23, TRAPPC8, NAA15, UBA2, RPF2, DCTN5, HSPD1, TICRR, SEC61G, SKA3, INTS1, STX5, ARMC7, SASS6, EIF3D, SBNO1, RFC5, UFD1, GRPEL1, HINFP, PPP1R2, MRPL39, CCDC86, COPS4, RPP30,
ELOB, PSMC6, TMED7, SUGP1, TRAPPC4, TLN1, THOC3, PMPCA, ATP6V1G1, TBCD, COPS8, RPAP2, RPLP1, HAUS4, ABCF1, TBCA, BRD4, MAD2L2, RARS2, NDUFA8, RPTOR, KIF18B, PTK2, MRGBP, MRPL10,
DDX24, RPL26, CACTIN, ITGAV, FBXO5, CAPZB, PRPF40A, SNRNP70, AFG3L2, CHCHD4, RRP1, HAUS8, ZBTB35, NUCLEOLIN, UROD, UTP3, PHAX, DDX11, PCID2, ACTR8, GBF1, BANF1, UTP18, PSMD2, MRPL43,
RPN1, SNIP1, PYROXD1, LETM1, SRP14, AQR, PSMC2, HAUS6, PPIL4, TUBGCP3, WDR7, EFL1, UPF2, EXOSC10, LRPPRC, MED9, DCLRE1B, KRI1, RPP14, POLR1E, SRP68, UBE2N, SNF8, UQCRH, SMC4,
RPP40, TTI1, GTF3A, GPS1, PLK4, MRPL41, MAD2L1, ARPC3, MED6, DNAJC11, RBM17, NRDE2, INTS7, MOCS3, POLR2F, CDC37, MRPL49, NSA2, NOP9, CRNKL1, NHP2, SF3A3, SRP72, NUBP1, POP1,
ERCC2, RIOK1, FARSA, POLA2, MED4, SF3B2, VMA12, URM1, MVD, MRPL55, MRPS21, ATP6V1C1, EBNA1BP2, GMPPB, EEF1G, DCTN2, KRABD5, LARS1, MRPS23, RPS5, CUL1, RPL15, RPS15, ADRM1, MRPL4,
KIN, TOP3A, EIF4G1, SPDYE1, TOMM40, EXOSC2, NOL8, H2BC11, MRPL45, ANAPC5, DNAAF10, EMC3, CTU2, RTCB, SETD1A, MDM2, RBM48, COPE, SHQ1, SDAD1, SRFBP1, DHPS, SURF6, RPS12, MPHOSPH10,
AK6, BRK1, POLR2H, TOP1, PSMG1, TIPIN, NOL11, MNAT1, MRPL33, PPARGC1B, COQ4, CMPK1, ANKRD20A2P, SRF, SCD, UBIAD1, EIF2B4, RPS2, TTC1, RPL34, TTF2, ANAPC1, SEM1, NAA20, ISCA2,
NRBP1, PPP2CA, MCM3, RIOK2, HJURP, IK, MRPL18, CEBPZ, RTF2, NSMCE3, TRAIP, DOHH, PSMC1, MRPS12, UPF1, RPL28, TAF5, ST20-MTHFS, INTS5, VPS35, DDX42, TIMM13, SMN2, ARFRP1, POLR1F,
ZNF207, TXNL4B, STRAP, TUBA1C, PMVK, UBA52, LIAS, POP7, PI4KA, KAT8, NDUFS8, PNO1, NUP88, ZCRB1, BANP, NOP53, AQP7, EXOSC5, SHOC2, NUDC, MED1, CCT6A, LSG1, SMC6, RNF4,
SMNDC1, GTF3C2, THG1L, EIF2B5, HSPE1, NRF1, BCAR1, ACSL3, NELFA, PSMG2, EP400, NDUFB6, EWSR1, XRCC5, EARS2, IPO11, PREB, SNRPC, NDUFB10, PPIL2, VMP1, CSTF3, ZNF574, TICAM2, SKP1,
DDX59, NUP62, GTF2E2, FIP1L1, ZNF492, NDUFA2, IPO9, SRSF11, TTC4, EIF3M, SPDL1, ZNG1B, SIN3A, CYCS, CINP, RRP15, RPS7, POTEG, PSMB1, RPL36AL, MRPL38, PKM, WDR70, ACTR10, LIMS1,
RNF20, SNRPD3, UBR5, RAD51D, VHL, GEMIN6, PFN1, SRRM1, VPS18, ATP6V1E1, PNPT1, TSEN2, SPRTN, WDR24, LSM5, UQCRFS1, ZC3H8, PHB2, POLR1H, DCTN3, TSEN54, ACTR3, UBAP1, POLR3C, WNK1,
CENPA, MIS12, LRRC37A3, DDX5, KCTD10, VPS51, TELO2, UTP23, EXOSC3, ITGB5, NXF1, AFG2A, HARS2, MRPL17, PKMYT1, RANGAP1, TEX10, PTPN23, GFM1, TUBGCP5, NUP155, UQCRB, HNRNPL, DLD, MFAP1,
CENPC, RPL23A, SMG5, ZNF559, SDHD, TMEM258, ATP5F1E, CSNK1A1, ILK, NUP107, GNB1L, VPS37A, PTPA, ZNHIT6, TOPBP1, COG2, DDX51, CDK11A, PLRG1, MRPL16, EMC1, PPP1R7, HNRNPM, H2BC4, SLC35B1,
GOSR2, PTCD3, POLRMT, COASY, TCOF1, SRRM2, TFRC, EIF2B1, NFYC, EIF3F, EFR3A, MRPL27, GCN1, ALG14, THOC1, MRPL32, RRP7A, IPO7, EIF4B, NOL7, PPP1R8, ESS2, CHMP7, IPO13, MED7,
GTF2E1, DDX20, GLRX5, TMED2, RPE, FARS2, GJA3, IFITM2, ATP5F1C, NAA25, FMC1-LUC7L2, HAMP, ANLN, DDX27, POLR3E, EIF6, URI1, MRPS11, PAXBP1, TNNT2, GTF2H1, MRPS6, NOB1, TAMM41, POLD2,
RPL6, CRIPTO, XRCC3, USPL1, AAMP, GTF2F2, RPL30, DDOST, GTF2A1, TAF2, DENR, UTP25, SRRT, LENG8, ATP5MF, CEP131, TPT1, WWTR1, CTR9, ORC5, ALYREF, PCYT1A, YAE1, MRPL34, DIS3,
PDE4DIP, HMGN2, LARS2, ISG20L2, LCE1C, MRPL35, DIMT1, YPEL5, MRPL53, SF3B6, SMG6, GPX4, RARS1, KRTAP4-2, SDHB, ARPC2, CENPH, OGDH, NUBP2, TGS1, SPCS3, POU5F1B, RCE1, MRPS35, CDAN1,
RAB7A, MRPS24, BDP1, PPP1CB, TOMM20, HGS, ATP6V1D, MCM3AP, ATP5F1D, SNAPC4, PSMC4, UQCRC1, CFAP20, OR7A10, COPS2, GTF3C5, FAM86B1, KAT5, NDUFB8, MRPL14, CUL3, NUP160, MRPL13, ZNF284, GGTLC2,
RNF8, RAD51C, U2SURP, USP37, ZC3H18, TERF1, RAD17, ZW10, TAF8, STX18, FXN, LSM11, EXOC3, KANSL2, RCL1, PGAM1, NUP98, DNM1L, PAK2, STIL, METAP2, MYBBP1A, MYADM, UBE2L3, HLA-C,
H2BC14, ICE1, CEP192, SRP19, PFDN5, GTF2H4, RBBP4, GABPB1, SNAP23, TBCE, GMPS, CBX1, UBC, ZCCHC9, AGAP6, EEF1B2, EIF3H, TSPYL5, YEATS4, NDUFA11, CFL1, BRF1, SDHC, DSCR4, COX15,
RAD9A, OR7A17, ELAC2, PPP1R11, SART1, SPCS2, HMGCR, RUMY2, UFM1, IFITM3, DDX21, PPP4R2, NDUFB3, TRMT5, COX7C, PAF1, MRPL12, KIF14, AATF, ANAPC10, VPS13D, PSMD8, PDAP1, RPP25L, TTI2,
ANAPC13, MRPS25, PYM1, NFYB, ATL2, TPI1, MRPS16, CLSPN, POT1, MRPL46, CCNK, MTG2, RPF1, COG4, C19orf53, SNRNP40, KLC2, NDUFC1, NDUFA10, TFIP11, OR4F21, GNL3, MRPL28, ACTR6, ATF4,
RPN2, SETD2, LRRC37B, EXOC1, REV3L, HIRA, PPIE, IFT70A, NDUFC2, KIF2C, BARD1, YJU2B, H2BC13, CCNB1, HAUS3, MRPS5, RPSA, YBX1, HSD17B12, MOG, OSTC, GALP, TIMCC, ZNF254, YEATS2,
POLR3D, NOTCH2NLA, MED20, OR5K2, SPTLC1, SUMO2, DNAJC8, RANBP2, NKAPD1, HSPE1-MOB4, NAA35, DIDO1, PPRC1, MCMBP, OR7D4, MEPCE, EXOSC9, ROMO1, CTNNBL1, PHF12, BUB1, COX17, GTF3C4, MRPL40, PELO,
TIMM44, SDHA, BRCA1, ATP5PB, PPY, CFD, URB2, NELFCD, C3orf38, NOM1, TPR, NDUFAB1, PNN, GPHRA, SMARCB1, PLA2G10, MRPS9, ERCC3, ATP6V1H, ACTR1A, TPP2, JUN, ATR, WDR25, MED28,
NPM1, ZNF468, KRT10, MRPS27, UQCRQ, VARS2, WDR1, ZNF676, QRSL1, CDC40, KRTAP5-7, BAP1, NCAPD2, CCDC59, MRPS14, PPM1E, MYO1H, TRAPPC5, BCLAF1, RNF14, SMARCE1, ENO1, EXOSC7, EXOSC1, CHORDC1,
TAF1B, HYPK, ELP2, TAF10, RPL7L1, DOLK, FAM25G, CDK2, XPO5, MED18, TUBB8, LINC03124, NDUFB9, CCDC174, POGZ, PSME1, GABPA, PRORP, SARS2, KCMF1, MRPL58, SKIC8, NR2C2AP, EXOC5, NBPF3,
LAMTOR4, COX6C, VRK1, PNKP, GLE1, NUP153, CHMP1A, OLFML3, NPAT, RGPD6, GTF2H2C, RPL29, DICER1, PGS1, GAR1, PDK2, DPY19L2, USP8, CFLAR, MYCBP, SRP9, EEF2KMT, SRCAP, SINHCAF, YY1,
ORC1, CPNE7, NDUFB7, CHTF8, ZNG1C, MRPS7, OR2M3, EIF4G2, CYS1, BUD13, TWNK, MRPS18A, UBE2Z, OTOP1, SAMM50, HOXD13, TFB2M, STRN, RBM42, COX5B, HAPSTR1, FAM32A, TP53RK, RPS21, AARS2,
CTDNEP1, DLG1, FTSJ3, SEC63, USP39, UBE2D3, MED21, MGAT1, THOC5, UTP6, MCL1, RBAK-RBAKDN, ZFP36L1, UTP11, MRPL30, PABPC1, GOLGA6A, AURKAIP1, SFSWAP, ETFB, MIOS, MRPL2, NOL12, CENPT, ACIN1,
MRPL48, TMED10, H3C13, MST1, VIRMA, SPRING1, TARDBP, TAF1D, PDCD6IP, MRPL20, ZNF24, RCC1L, SUGT1, TUBA1B, GMNN, DDX19A, NDUFS2, TUBGCP6, CXXC1, PRDM10, ZNF816-ZNF321P, MRPL36, DAP3, SETDB1, NELFE,
NBEAL1, H3-3A, ARID3A, RAC3, TFDP1, PFDN4, ELOA3BP, NDUFS3, NBAS, RINT1, NAF1, EIF2AK4, DNAJA3, NASP, ELP4, MRPS34, MRPL9, WBP1, TXNRD1, NPB, WDR26, ALG1L1P, EPN3, NUP54, OR2T3,
CNN2, MRPS2, SUPT4H1, MRPS18B, C17orf58, E4F1, ARF4, RPL17-C18orf32, USP19, FRG2, SPATA31A6, NOC2L, FNTA, DHX36, DHX16, ZSCAN20, ANAPC15, TRA2B, HSP90B1, CENPE, TGFB1I1, IDI2, TIMM9, PPM1J, SGPP1,
POP4, GTF2H3, VPS54, RPS19BP1, NDUFV2, LAMTOR3, COX4I1, NOPCHAP1, INS, CDK6, COX5A, FOXC2, CWC27, RFC4, GYS1, OR51E1, SPDYE2, CHCHD1, INO80, GTF3C1, MAEA, COQ2, ZFP90, DPM2, ATRIP,
CNOT2, PALM2AKAP2, BTBD9, SEC62, KIF20A, LSM10, ADSL, PMM2, H2AX, TMSB10, RNPS1, RHOQ, TIMM23, TBP, ZWINT, BNIP1, PDCD6, ZNF236, COX10, FBLIM1, RAB10, FASTKD5, SPTSSA, DDX52, CYP4F11,
MRPS26, LTB4R2, STIMATE-MUSTN1, RABIF, TEDC1, UBQLN4, USP17L5, PGPEP1, RGPD4, SEC61B, SNUPN, LIPT1, PXN, ANKRD11, MT2A, MRPS30, NPEPPS, TSC2, RSU1, NPIPA1, ZNF692, ACTR1B, NDUFA5, UBA5, PDCD7,
EMC2, TBC1D3B, TFAM, SPNS1, DYNLL1, TEX2, ZNF317, SNRNP48, YTHDC1, OR1E2, RPL41, PRAMEF6, SREK1, NSL1, BHMT2, EIF2S2, GOLGA6L6, MRPS22, 729574, AKIRIN2, SFR1, RMND5A, SEC16A, CCNL1, STAT5A,
TUBA3D, ZNF335, SLBP, EIF5B, PRKRA, GRAMD1A, CENPP, NDUFS7, SPRR2G, KNL1, OR1D2, LPA, CHLSN, PSD4, NSMCE1, NOS1AP, SAP130, MRPL3, CRKL, STUB1, PPIA, RTTN, SLX9, ARHGEF7, ASS1,
KRTAP9-4, GLMN, SDC1, TMX2, BRCA2, TMED8, TRMT6, CACNB3, ADAT2, PRRC2A, GOLGA8R, CFDP1, ALX3, SET, PPP1R15B, BBLN, PSG8, COX11, SEPHS1, TEDC2, RARRES2, RTRAF, DNTTIP2, EIF3J, RTF1,
AHCY, DDX46, SDHAF2, C19orf25, MRPS31, C9orf78, RPAP3, EXOC7, WDR33, EMC4, LAMTOR2, PTCD1, AP2M1, CAP1, CPSF6, ZNF253, FIS1, H2AC20, NDUFB4, SLC35G6, CHCHD3, LSP1, HEMK2, SLC25A3, IPO5,
LIN54, DERL2, E2F3, CYP2A13, KEAP1, DND1, HSCB, EGLN2, PLEKHN1, USF2, MKRN1, WDR46, H2BC3, PALB2, CEP43, DCTN4, RSRC2, ZFP69B, RMI1, TPRKB, FOSL1, TMEM127, OVOL2, TUBA1A, TUBA4A,
TAF1A, AP2S1, RFFL, MRPL24, DNAJA1, PPP2R2A, WAC, MRPL50, CIT, GOLGA6L10, MRPL23, PPP6C, TSEN34, RPS27, MRPL51, ATP5F1A, SOD2, SARNP, H2AC13, CADM4, LRWD1, TRIM49C, GEMIN7, OST4, CCDC74B,
MINDY2, ARGLU1, RNF40, H2BC6, INTS2, ZFTRAF1, MSRB1, METAP1, LIN52, ESPN, NFYA, CUL2, TTF1, MRPS28, FDXR, MRPL19, SLC7A8, FETUB, RBX1, ZNF133, CD2BP2, DHX9, PTBP1, ZNF763, HSBP1,
TMEM64, SPG21, ORC3, FEN1, MZT1, STON1-GTF2A1L, SMUG1, EXOC4, H2AC4, SERBP1, NFKBIE, INTS8, GOLGA6L1, PABIR1, MAPK1, OR6F1, PPAN-P2RY11, NDUFAF7, WSCD2, GTF3C3, RRP36, ICMT, CTU1, MRPS10, SREBF1,
PCED1B, WBP1L, PABPN1L, OR8D1, CMTR1, SLC22A17, RASA4, DDX6, CAND1, TRMT10C, CTAGE9, PCDH1, KRTAP5-3, EIF5A, PTPMT1, GLRX3, IMPDH2, C1D, CYB5B, SRSF10, GOT2, C1QTNF4, LYZL4, RNF123, FOXL2,
METTL17, RPS10, TNPO1, CEP85, NUMBL, KLF7, MGAT2, TCERG1, TUSC3, CENPL, CHGA, EIF1, SCAF4, OR1J1, RPL26L1, CWF19L2, HNRNPA2B1, GEMIN4, KRTAP10-9, PRPF18, DDN, SCAF1, ANKS6, ATP6V0E1, ZNF728,
CCAR1, MYLK3, CUL7, ICE2, TAF12, MTRNR2L1, TADA2A, IYD, VPS29, NOLC1, TUSC2, LMAN2, CHCHD2, NBPF11, ZNHIT3, ESCO2, TIMM29, SRPRA, COG1, XRCC2, PPP1CA, PI4KB, ABI1, HCRTR1, TSFM,
H1-4, MRPL44, COIL, COL7A1, SSBP3, CWC25, RIC1, GPR17, RPP38, ZFC3H1, MAPRE1, GOLGA8K, ORC4, TWF1, TIMM17A, PGD, ATP5MG, GLTPD2, PIK3R4, SMAGP, TBC1D3F, GUCA2A, PPM1D, MLST8, SMC5,
NDUFB2, CRLS1, AGAP5, KIAA1143, EPC2, NUCB1, CENPS, IHO1, ARGFX, EMC6

Cells: HT-1080 (Fibrosarcoma Cell Line)
Setup: Timecourse, 21 Days
Phenotype: cell proliferation
